# Niclosamide (olamine)_LS 180

Organism: Homo sapiens
Source: Harmonizome dataset Tahoe Therapeutics Tahoe 100M Perturbation Atlas
Set type: drug perturbation
Association: gene-drug perturbation associations by differential expression of gene following drug perturbation
Measurement: gene expression by RNA-seq

Niclosamide (olamine) perturbation in LS 180 cell line (Tahoe Therapeutics)

Increased expression (100):
- FTH1 (ferritin heavy chain 1)
- HSP90B1 (heat shock protein 90 beta family member 1)
- HSPA5 (heat shock protein family A (Hsp70) member 5)
- KRT18 (keratin 18)
- EEF2 (eukaryotic translation elongation factor 2)
- HSP90AB1 (heat shock protein 90 alpha family class B member 1)
- SPTBN1 (spectrin beta, non-erythrocytic 1)
- CALR (calreticulin)
- NPM1 (nucleophosmin 1)
- GOLGA4 (golgin A4)
- RPL13A (ribosomal protein L13a)
- GFPT1 (glutamine--fructose-6-phosphate transaminase 1)
- PDIA4 (protein disulfide isomerase family A member 4)
- RPS12 (ribosomal protein S12)
- NDRG1 (N-myc downstream regulated 1)
- TNFRSF10B (TNF receptor superfamily member 10b)
- H1-0 (H1.0 linker histone)
- EREG (epiregulin)
- MDM2 (MDM2 proto-oncogene)
- FAM13A (family with sequence similarity 13 member A)
- KRT8 (keratin 8)
- AHNAK (AHNAK nucleoprotein)
- S100P (S100 calcium binding protein P)
- OGA (O-GlcNAcase)
- GPRC5A (G protein-coupled receptor class C group 5 member A)
- RBM39 (RNA binding motif protein 39)
- DSCAM (DS cell adhesion molecule)
- CANX (calnexin)
- RNF145 (ring finger protein 145)
- EIF1 (eukaryotic translation initiation factor 1)
- ANKRD11 (ankyrin repeat domain 11)
- GARS1 (glycyl-tRNA synthetase 1)
- ZFAND3 (zinc finger AN1-type containing 3)
- RPS2 (ribosomal protein S2)
- DDIT4 (DNA damage inducible transcript 4)
- RPL12 (ribosomal protein L12)
- PLEC (plectin)
- WAC (WW domain containing adaptor with coiled-coil)
- MBNL2 (muscleblind like splicing regulator 2)
- KDM3A (lysine demethylase 3A)
- HSPA9 (heat shock protein family A (Hsp70) member 9)
- MYH9 (myosin heavy chain 9)
- RAB1A (RAB1A, member RAS oncogene family)
- DSPP (dentin sialophosphoprotein)
- RPL37A (ribosomal protein L37a)
- RPL21 (ribosomal protein L21)
- IARS1 (isoleucyl-tRNA synthetase 1)
- HDLBP (high density lipoprotein binding protein)
- P4HB (prolyl 4-hydroxylase subunit beta)
- LOC112694756 (uncharaterized LOC112694756)
- RAB3GAP1 (RAB3 GTPase activating protein catalytic subunit 1)
- TXNIP (thioredoxin interacting protein)
- EZR (ezrin)
- KLF5 (KLF transcription factor 5)
- SEC31A (SEC31 homolog A, COPII component)
- RPL11 (ribosomal protein L11)
- TAF1D (TATA-box binding protein associated factor, RNA polymerase I subunit D)
- RPL26 (ribosomal protein L26)
- PPP1R15A (protein phosphatase 1 regulatory subunit 15A)
- EIF4A2 (eukaryotic translation initiation factor 4A2)
- EEF1A1 (eukaryotic translation elongation factor 1 alpha 1)
- SLC7A11 (solute carrier family 7 member 11)
- BTBD9 (BTB domain containing 9)
- MED13L (mediator complex subunit 13L)
- GDF15 (growth differentiation factor 15)
- TTC3 (tetratricopeptide repeat domain 3)
- COPA (coat protein complex I subunit alpha)
- YBX1 (Y-box binding protein 1)
- HNRNPH1 (heterogeneous nuclear ribonucleoprotein H1)
- RPS3 (ribosomal protein S3)
- VEGFA (vascular endothelial growth factor A)
- LMO7 (LIM domain 7)
- TRA2A (transformer 2 alpha homolog)
- NCOR1 (nuclear receptor corepressor 1)
- TAF15 (TATA-box binding protein associated factor 15)
- COG5 (component of oligomeric golgi complex 5)
- DNAJC3 (DnaJ heat shock protein family (Hsp40) member C3)
- NCKAP1 (NCK associated protein 1)
- FNDC3B (fibronectin type III domain containing 3B)
- RPS29 (ribosomal protein S29)
- HNRNPA2B1 (heterogeneous nuclear ribonucleoprotein A2/B1)
- RPLP2 (ribosomal protein lateral stalk subunit P2)
- UBA6 (ubiquitin like modifier activating enzyme 6)
- KMT2E (lysine methyltransferase 2E (inactive))
- TMF1 (TATA element modulatory factor 1)
- TXNRD1 (thioredoxin reductase 1)
- ATXN1 (ataxin 1)
- ERRFI1 (ERBB receptor feedback inhibitor 1)
- HSPA8 (heat shock protein family A (Hsp70) member 8)
- AFDN (afadin, adherens junction formation factor)
- CSDE1 (cold shock domain containing E1)
- MYO5B (myosin VB)
- BRD2 (bromodomain containing 2)
- RPL19 (ribosomal protein L19)
- TMSB4X (thymosin beta 4 X-linked)
- KIF5B (kinesin family member 5B)
- HERPUD1 (homocysteine inducible ER protein with ubiquitin like domain 1)
- PAPOLA (poly(A) polymerase alpha)
- RPL36 (ribosomal protein L36)
- SEC24D (SEC24 homolog D, COPII component)

Decreased expression (100):
- NPSR1 (neuropeptide S receptor 1)
- MUC6 (mucin 6, oligomeric mucus/gel-forming (gene/pseudogene))
- TMSB10 (thymosin beta 10)
- NALF1 (NALCN channel auxiliary factor 1)
- MUC5AC (mucin 5AC, oligomeric mucus/gel-forming)
- ATP1B1 (ATPase Na+/K+ transporting subunit beta 1)
- SLC12A2 (solute carrier family 12 member 2)
- CD55 (CD55 molecule (Cromer blood group))
- POTEF (POTE ankyrin domain family member F)
- ALCAM (activated leukocyte cell adhesion molecule)
- GREB1L (GREB1 like retinoic acid receptor coactivator)
- ANTXR2 (ANTXR cell adhesion molecule 2)
- PHLDA1 (pleckstrin homology like domain family A member 1)
- GRIN2B (glutamate ionotropic receptor NMDA type subunit 2B)
- MYO1E (myosin IE)
- HSP90AA1 (heat shock protein 90 alpha family class A member 1)
- ACTG1 (actin gamma 1)
- TFF1 (trefoil factor 1)
- MUC17 (mucin 17, cell surface associated)
- CALB1 (calbindin 1)
- RPL35A (ribosomal protein L35a)
- PTMA (prothymosin alpha)
- MUC5B (mucin 5B, oligomeric mucus/gel-forming)
- KLK10 (kallikrein related peptidase 10)
- PITPNC1 (phosphatidylinositol transfer protein cytoplasmic 1)
- LOC102724023 (glutamine amidotransferase class 1 domain containing 3B)
- SH3D19 (SH3 domain containing 19)
- FHIT (fragile histidine triad diadenosine triphosphatase)
- GMDS (GDP-mannose 4,6-dehydratase)
- ITGA6 (integrin subunit alpha 6)
- LAMA4 (laminin subunit alpha 4)
- SOX4 (SRY-box transcription factor 4)
- HMGA1 (high mobility group AT-hook 1)
- TFF3 (trefoil factor 3)
- VCL (vinculin)
- PTPRK (protein tyrosine phosphatase receptor type K)
- TUBA1B (tubulin alpha 1b)
- S100A6 (S100 calcium binding protein A6)
- ZFP36L2 (ZFP36 like 2 zinc finger CCCH-type)
- IMMP2L (inner mitochondrial membrane peptidase subunit 2)
- RNF217 (ring finger protein 217)
- ATP5F1B (ATP synthase F1 subunit beta)
- SLC35F3 (solute carrier family 35 member F3)
- SAMD5 (sterile alpha motif domain containing 5)
- CEACAM5 (CEA cell adhesion molecule 5)
- PRSS3 (serine protease 3)
- TPT1 (tumor protein, translationally-controlled 1)
- F3 (coagulation factor III, tissue factor)
- PDE4D (phosphodiesterase 4D)
- LGALS3 (galectin 3)
- BCAT1 (branched chain amino acid transaminase 1)
- PTPRR (protein tyrosine phosphatase receptor type R)
- ITPR2 (inositol 1,4,5-trisphosphate receptor type 2)
- ZBTB20 (zinc finger and BTB domain containing 20)
- PSD3 (pleckstrin and Sec7 domain containing 3)
- B4GALNT3 (beta-1,4-N-acetyl-galactosaminyltransferase 3)
- FERMT1 (FERM domain containing kindlin 1)
- ACTN4 (actinin alpha 4)
- TUBB4B (tubulin beta 4B class IVb)
- LDHA (lactate dehydrogenase A)
- ST3GAL1 (ST3 beta-galactoside alpha-2,3-sialyltransferase 1)
- LRRFIP1 (LRR binding FLII interacting protein 1)
- MAML2 (mastermind like transcriptional coactivator 2)
- CALM1 (calmodulin 1)
- BMP4 (bone morphogenetic protein 4)
- FOXP1 (forkhead box P1)
- TPM4 (tropomyosin 4)
- ROCK2 (Rho associated coiled-coil containing protein kinase 2)
- CEMIP (cell migration inducing hyaluronidase 1)
- DIAPH2 (diaphanous related formin 2)
- PFN1 (profilin 1)
- CLOCK (clock circadian regulator)
- LSAMP (limbic system associated membrane protein)
- RAD51B (RAD51 paralog B)
- PPP3CA (protein phosphatase 3 catalytic subunit alpha)
- FRMD5 (FERM domain containing 5)
- CYB5R3 (cytochrome b5 reductase 3)
- SERPINB1 (serpin family B member 1)
- TNS4 (tensin 4)
- GPHN (gephyrin)
- CBX3 (chromobox 3)
- TPI1 (triosephosphate isomerase 1)
- MYO1D (myosin ID)
- PCDH9 (protocadherin 9)
- PPDPF (pancreatic progenitor cell differentiation and proliferation factor)
- EPHB2 (EPH receptor B2)
- RIN2 (Ras and Rab interactor 2)
- CCSER1 (coiled-coil serine rich protein 1)
- PPP1R9A (protein phosphatase 1 regulatory subunit 9A)
- DEK (DEK proto-oncogene)
- FUT8 (fucosyltransferase 8)
- RAB10 (RAB10, member RAS oncogene family)
- PRDX2 (peroxiredoxin 2)
- PDLIM5 (PDZ and LIM domain 5)
- PERP (p53 apoptosis effector related to PMP22)
- KRR1 (KRR1 small subunit processome component)
- SMYD3 (SET and MYND domain containing 3)
- EEPD1 (endonuclease/exonuclease/phosphatase family domain containing 1)
- DIAPH1 (diaphanous related formin 1)
- PKP2 (plakophilin 2)
